Organism: Homo sapiens
Source: Harmonizome dataset PerturbAtlas Signatures of Differentially Expressed Genes for Gene Perturbations
Set type: gene perturbation
Association: gene-gene perturbation associations by differential expression of gene A following perturbation of gene B
Measurement: gene expression by RNA-seq

Increased expression (100):
PSMG4, MCF2L2, PAQR3, PSORS1C1, BBIP1, SDR39U1, NCOA3, LDLRAD2, PLTP, SULF2, NDUFB9, TLDC2, UQCC2, TBPL1, CENPP, POLR2B, TRIM59, CTRL, SLC25A26, GEMIN4, COG1, MRNIP, CYREN, CLCC1, HEATR1,
GLMP, RIOX2, ITFG2, RNF214, KRT15, USP50, H4C9, FAM184B, SLC19A1, COG5, TRPA1, NME7, ERMP1, SAMD14, MROH8, ATG7, ST3GAL6, PIK3CD, CBLN3, ANGPTL6, STAG3, TMEM79, PUS10, LIMD2, CFAP410,
ACOT8, BCCIP, PFKFB2, ZC2HC1C, NCAPG, SLC9A3, MTFR1, IAH1, FMNL3, POLG, COL7A1, FBXL3, DONSON, PLD4, STRADB, KRT10, LCORL, IL18BP, CCDC85C, SLC5A10, SRPK2, MTRFR, NCBP2L, DNAH10, MEA1,
HAGHL, PLLP, MTREX, RRP1, ADRM1, RHOC, TP53I13, SETD6, PMEL, LRRC24, ERC1, GLRX2, NT5DC4, COX15, PCCB, TMEM50B, MIA3, RFC5, CRMP1, CNNM3, PSCA, DDHD2, MED16, ELMOD3, MXRA8

Decreased expression (100):
SERPINB11, DNASE1, ATG10, ERBB2, SLC27A6, FAM228B, FZD4, FSIP1, SH3D19, MMACHC, TCP1, SNX22, LRRC75A, ACTMAP, FKBP15, PCSK7, LOC122455342, FCMR, DHX38, RMND5B, GPS2, ARL10, PKMYT1, SZT2, KRR1,
UQCC6, KRT8, PAQR5, TYW1, PPP1R13B, ACTN4, CALD1, THBS1, ENO3, ANXA2, ACTB, SMPD4, ERCC1, SLC4A4, TPM4, MYL5, RPL7A, YIF1B, MXD3, AGBL5, TRIM14, RPS18, ACTN1, TTI2, CSNK1D,
GPR137, CSDC2, PTCD1, GDF9, ZNF575, RPL13A, OTUD4, RPS3, CNTN1, MCMDC2, CENATAC, RPS24, HSPA5, FBN2, PYROXD1, RPL10, RPL4, SLC7A6OS, TSPAN31, RPS25, PABPC1, PCED1B, RPL7, E2F5, TPT1,
SHLD2, HSP90B1, ENO1, RPL14, VTI1B, KIF2A, VPS9D1, RPS3A, RPS28, EBNA1BP2, RPS6, ACTG1, S100A9, RPLP0, TMEM186, HDDC2, ZNF593OS, TMSB10, ARHGAP5, NACA, DOP1A, TATDN1, MARS1, ITGB1BP1, CFAP126

Gene set: Perturb_13604_KD_YAP1/WWTR1_SRP221804
KD perturbation targeting YAP1/WWTR1 in N/TERT2G keratinocytes cell (Study accession: SRP221804) (PerturbAtlas)
